Organism: Homo sapiens
Source: Harmonizome dataset LINCS L1000 CMAP Signatures of Differentially Expressed Genes for Small Molecules
Set type: small molecule perturbation
Association: gene-small molecule associations by differential expression of gene following small molecule perturbation
Measurement: gene expression by L1000 assay

Increased expression (39):
- PCSK1 (proprotein convertase subtilisin/kexin type 1)
- SLC3A2 (solute carrier family 3 member 2)
- ASNS (asparagine synthetase (glutamine-hydrolyzing))
- STC2 (stanniocalcin 2)
- DNAJC12 (DnaJ heat shock protein family (Hsp40) member C12)
- PSAT1 (phosphoserine aminotransferase 1)
- ZHX2 (zinc fingers and homeoboxes 2)
- PXDN (peroxidasin)
- EIF4EBP1 (eukaryotic translation initiation factor 4E binding protein 1)
- MPO (myeloperoxidase)
- DDIT4 (DNA damage inducible transcript 4)
- TAGLN (transgelin)
- PIK3R1 (phosphoinositide-3-kinase regulatory subunit 1)
- THBS2 (thrombospondin 2)
- CHAC1 (ChaC glutathione specific gamma-glutamylcyclotransferase 1)
- IFRD1 (interferon related developmental regulator 1)
- PTHLH (parathyroid hormone like hormone)
- H2BC5 (H2B clustered histone 5)
- CRIP2 (cysteine rich protein 2)
- AREG (amphiregulin)
- CFD (complement factor D)
- IGF2BP3 (insulin like growth factor 2 mRNA binding protein 3)
- PHGDH (phosphoglycerate dehydrogenase)
- FBXO11 (F-box protein 11)
- CDKN1A (cyclin dependent kinase inhibitor 1A)
- COL11A1 (collagen type XI alpha 1 chain)
- SOX4 (SRY-box transcription factor 4)
- COMP (cartilage oligomeric matrix protein)
- VAT1 (vesicle amine transport 1)
- CDH11 (cadherin 11)
- SLC7A11 (solute carrier family 7 member 11)
- H2AC6 (H2A clustered histone 6)
- 1060P11.3
- SERINC3 (serine incorporator 3)
- TSC22D3 (TSC22 domain family member 3)
- VEGFA (vascular endothelial growth factor A)
- NTRK2 (neurotrophic receptor tyrosine kinase 2)
- SHMT2 (serine hydroxymethyltransferase 2)
- SFRP4 (secreted frizzled related protein 4)

Decreased expression (25):
- PSMA2 (proteasome 20S subunit alpha 2)
- ENO2 (enolase 2)
- CDK1 (cyclin dependent kinase 1)
- MELK (maternal embryonic leucine zipper kinase)
- LMNB1 (lamin B1)
- SUV39H1 (SUV39H1 histone lysine methyltransferase)
- TNFSF10 (TNF superfamily member 10)
- BDH1 (3-hydroxybutyrate dehydrogenase 1)
- PLBD1 (phospholipase B domain containing 1)
- FABP5 (fatty acid binding protein 5)
- ALDH1A1 (aldehyde dehydrogenase 1 family member A1)
- CDC20 (cell division cycle 20)
- EGR1 (early growth response 1)
- TCF4 (transcription factor 4)
- HOXB2 (homeobox B2)
- POLE2 (DNA polymerase epsilon 2, accessory subunit)
- PRC1 (protein regulator of cytokinesis 1)
- SLIRP (SRA stem-loop interacting RNA binding protein)
- UGCG (UDP-glucose ceramide glucosyltransferase)
- COCH (cochlin)
- ENPP2 (ectonucleotide pyrophosphatase/phosphodiesterase 2)
- SMAGP (small cell adhesion glycoprotein)
- CCNA2 (cyclin A2)
- KIF20A (kinesin family member 20A)
- DTL (denticleless E3 ubiquitin protein ligase adapter)

Gene set: BRD-K83213280_-666_MCF7_24.0_h_10.0_um
